Set: LJP005 SKBR3 24H-roscovitine-10
Species: Homo sapiens
Database: Enrichr library LINCS L1000 Chem Pert
Set type: genes differentially expressed after treatment with a drug or compound
Resource: https://clue.io/

Up-regulated or higher (44):
ABCC1, ADA, ALDH2, ALOX5, ANPEP, AP2B1, ATP1B1, BLVRA, CCL2, CCN1, CCN2, CERS6, CX3CL1, DSP, EFEMP1, EGFL6, GSTA1, H2BC12, IGFBP2, IL1R1, LCK, MAL, MBTPS1, MOXD1, NKX3-1,
NSG1, OBSL1, PCNA, PCP4, PRNP, PSMB8, RAD23B, RARRES2, SCNN1A, SDC4, SELENOP, SERPINE1, SLC16A3, SPINK2, STEAP1, TESC, TM9SF3, TSPAN7, XIST

Down-regulated or lower (31):
AHNAK, BASP1, BZW2, C6orf62, CD44, CITED2, CPM, DDX3Y, GALC, GUSBP3, HOXC10, HSPA2, HSPA8, ISG15, JADE2, KDM5D, KIF20A, LGR5, MXRA8, NPM1, OAS1, PDE4B, S100A2, SLC25A13, SLC27A2,
SLC35A3, SLC75A1, TCF4, TENT5A, TOX3, UGDH
